Gene list: GSE207514,GSE207515 0 V 3 ACETYLCYSTEINE HUMAN
Species: Homo sapiens
Database: Enrichr library RummaGEO DrugPerturbations 2025
Study: GSE207514, GSE207515
Set type: genes differentially expressed after treatment with a drug or compound
Resource: https://rummageo.com/

Up-regulated or higher (816):
PRDM1, E2F6, RGS3, SPHK1, ATAD3A, DUSP4, HPRT1, POLD3, ASRGL1, GLOD4, RDX, CXCR4, EDARADD, SNPH, UBXN10, LHCGR, PSPC1, HNMT, DMBX1, LGALS8, NCAM2, NUP210, H2AZ2, MAD2L1, ERLIN1,
CYP4F22, LSM6, FBXO34, FUNDC1, HMGA1, SNCB, PEDS1, XRCC3, RFLNB, FAM171B, TBC1D31, STMN3, FAM222A, DEPDC1B, GINS1, TIPE1, ADCY9, HOXB2, CCDC15, CRH, FOXM1, EFHD2, ARHGAP17, GADD45A, HMGB3,
DTX4, PPP5C, AEN, ZNF695, PYGL, MUSK, ST8SIA6, WDHD1, RRM1, RHEBL1, PTPN3, SLC4A8, CDC45, INCENP, MCM7, CFAP20, DHFR, GINS2, SNRPA, RUMY4, CDC25A, ARHGEF39, RBMX, MMD, MRGBP,
RFESD, DCLK2, MCM6, PPP2R2C, DDX39A, PLXDC2, MED30, SPRED2, TMC3, EXOSC9, AFG2B, ARHGEF2, CBX3, STS, APLP1, SSX2, UTP11, SPICE1, CSE1L, AIF1L, TCTN2, SLFN11, SCML2, PRSS23, HSD17B12,
KMT5A, CENPA, CLN6, ACE, ZWINT, DRD1, RGS16, ERICH5, RNF157, DNAJB11, EXOSC3, CDC25B, INSM1, CDCA2, MTFR2, TWIST1, CD226, MCHR1, SRSF7, CDCA4, ESCO2, C1orf35, DHRS2, GTPBP3, NIPAL1,
CDC14A, GATA4, TUBA3C, PHGDH, PKN3, GREB1L, GGH, ZNF799, KIF2C, HROB, LMBR1L, SACK1D, SSX5, RERG, NFATC2, CASP3, ZNG1A, POLE2, ST3GAL4, ZNF578, NR2F1, FANCI, EPS8, TK1, TEDC2,
KIF13B, LRATD2, CDYL2, CCND1, CNTNAP3C, PRTFDC1, ANKRD30A, NEURL1, BUB1, SLITRK3, PAGE5, EIF4EBP1, THOC3, WT1, BARD1, CENPM, PLEKHS1, TRA2B, ENDOD1, IQANK1, FN1, PLK4, KLHL25, LIN28B, FARSB,
BRI3BP, HSH2D, F7, MAPRE3, SSX1, NDC80, SLC48A1, PHF19, HAUS7, EOLA2, BMP5, CEP85, TMCC2, OBI1, TMEM97, CA8, RNF26, DHTKD1, KIF18A, RAP2C, TMEM26, NEMP1, FAM81A, PDE4D, EMX1,
POLD1, PLK2, TMEM201, NCAPD2, RAPGEF3, YWHAH, FABP4, SEC14L3, SGO1, ZDHHC18, GJA3, SLC68A1, METAP1, RIPOR2, MAGEA3, TMTC1, SYK, TBX3, BCL2, BLACAT1, SNRPD2, SSX2B, SHB, MPP2, P2RY2,
DNMBP, SP4, ACOX2, BLK, PRPS2, CKS2, DARS2, FZD7, TFDP1, CCNA2, TCF19, CRYBG2, PRTG, GGT5, RARRES1, ATP8A2, QNG1, IMMT, FBXO5, SLC1A5, PRC1, DNAJC9, E2F2, TRIP13, IER5,
NUDT4B, TMEM63C, PIMREG, KLHDC7A, CYP4X1, TUBB, TMX4, CDSN, GRB14, MRM2, RIMS1, ITM2A, GABRD, ETV5, NCAPH, CDK8, ASF1B, COIL, PTTG1, TLE6, SH3BP5, REXO5, CHAF1B, TMEM38B, CASK,
SEC61A2, FAM110C, PFKFB3, S100PBP, FRMD3, CETN3, LRP12, FANCG, SEMA4C, HOXC9, TONSL, FASN, GUCY1A2, TGFB1, RPP25, TPST2, LAD1, BEND3, PNMA6E, NOVA1, RFC5, MAOA, LRP2, RAD21, MCM3AP,
TOE1, NMU, ARL6IP1, CCNB2, SLC27A4, ST3GAL1, VDAC1, ERRFI1, S100A7A, KIF4A, HNRNPM, ADORA2A, MAT2A, SLC5A8, C1QL4, SLC25A15, NAT8, PPP1R3C, KCTD6, TPX2, PTHLH, KAZN, RAB31, SLC20A1, HSPA14,
SMYD5, S100A7, C1QL1, TMC5, PKIB, GKN1, EIF4E1B, MIS18A, WDR5, ACVR1C, DOCK8, UNC5C, SPINK7, PPP2R5A, IL1RN, CAMK2N1, RAB7B, YBEY, HMGN2, CDCA8, CD36, EML5, SPATS2, KIF22, MPZ,
SLC16A6, TEX30, PDE4A, H2AX, RACGAP1, GRAMD1C, UAP1, ZNF615, BORA, CDCA7L, LMNB2, GPRIN1, TIMELESS, KHSRP, KIFC1, RAD51, ACOT7, PEG10, ACER3, EEIG2, PRIM1, P2RY10, TUBA1B, OIP5, CRKL,
PSMC3, GALNT18, DEPDC1, SPRY2, TBC1D22B, AKAP7, CDCA3, BCL2L11, FAAP24, RHNO1, DDIAS, HMGB2, ADAMTS15, TIFA, NUP160, CNBD1, RMI2, KCNE4, LCMT1, RANGAP1, CDK2, ANGPT1, AP3M2, CCNF, MBOAT1,
GPR158, SHMT1, MYLIP, SUSD4, SMC1B, SPMAP2, CLEC3A, POLA1, COLGALT1, RSPO3, SLC25A17, CHST9, SAPCD2, PA2G4, SFPQ, AOC1, ZNF85, PYCR2, ARHGDIG, PKMYT1, CDKN2C, RGS9BP, NCAPG, WDR62, TTL,
CDKN3, LRR1, UNG, CLMP, RBM11, ZNF473, STMND1, BCHE, POLA2, SYCE2, GRAMD1B, MANEAL, LRRC49, BRME1, TSPAN5, MAFG, ANP32B, LIN28A, PLEKHA4, NEURL1B, DEPP1, GXYLT2, PITPNC1, EPB41L2, CDKN2D,
DUS1L, E2F3, MYO3A, CYP2B6, MFSD2A, CNEP1R1, H2BC26, SH3D19, DOCK10, ATP7B, TIAM1, ELOVL6, TPBG, SUV39H1, HAUS1, CCND3, TMEM74B, TUBG1, RTN1, GRTP1, ATP23, STK26, GMPS, GALNT6, CDK1,
SAE1, LEMD1, HYKK, MDGA1, DCPS, RRM2, NEIL3, LMCD1, HSPA13, SCCPDH, SEPTIN10, TRAIP, RFC4, CCNB1, XPR1, E2F8, FRY, MAP3K20, PRL, KLK2, PBK, TSPAN12, CDH18, RET, IMPDH1,
HSP90AA1, NUP93, PTBP1, TUBA1C, ASPNAT, ZNF350, IKBIP, ADORA1, KIF20A, GSDMA, RBM47, RANBP1, METTL1, CALM2, PHLDB2, DOK7, HNRNPAB, ANKRD40, SLC25A18, NEK2, FBLN1, RFC2, MOCS1, STMN1, AKR1E2,
SNCG, P2RX5, KPNA2, RHOH, SPRED1, FNIP2, CHRNA5, MSH6, DCAF15, POC1A, SLC29A1, MYBL2, DUSP6, PIK3R1, DUSP13A, HDAC4, LIN9, SPC24, PBX3, NDP, KIAA0319, MCM5, MID1IP1, SEC24D, HMGCLL1,
RMND1, RFWD3, TUB, SNX24, CDCA5, DCTD, TLNRD1, TIPIN, DSCC1, CYP4V2, E2F1, ARRB2, SLC45A3, RAD54B, AURKB, NUSAP1, UBA2, MMRN2, TELO2, RBBP8, SFXN1, SORL1, JPH2, NEIL2, SLITRK6,
ETV1, TDP1, ITGB8, POGLUT3, CYP2A13, CNTLN, PGLYRP2, KALRN, PTMA, NUF2, PDE4B, ECT2, UBE2C, SIX1, PLK1, MZT1, MARCHF3, EGR3, LRRC8C, FANCD2, IPO5, HDAC11, MMP16, DTL, CARD10,
PCLAF, CREB3L1, ZBTB7C, HECW2, LGR4, ARHGEF10L, PADI3, RAD18, SLC4A7, KIF24, CLSTN2, SHPK, ZNF614, UBE2S, CDC25C, CA12, LHX1, ABCC3, HOXB1, APOBEC3B, VIPR1, FAM178B, CD109, SCGB2A2, SIPA1,
ITPKA, DNAJC5B, IRS1, HASPIN, REEP4, MCUB, SLCO4A1, HNRNPA1, BUB1B, KATNA1, KIAA0040, CDPF1, RBM24, FIRRM, DIRAS3, POC5, SPC25, RNASEH2B, CCDC86, CENPW, DDB2, DBF4, CENPH, AMDHD2, LMNB1,
SNX5, HYOU1, NMBR, SACK1A, H2AZ1, RAD51D, PDK4, GNB4, SCARA3, BID, PRAME, SACK1F, B4GALNT2, LONP1, A4GALT, LRIG1, CACYBP, GALNT15, LIPT2, AURKA, DLGAP5, GMNN, HYLS1, ZNF723, TBCD,
ESPL1, SLC25A35, CHEK2, MYEOV, ABTB2, RGS8, EPOP, GPR37, MAP3K1, CMC2, B4GALNT1, LPAR4, BIRC5, UHRF1, DOLPP1, WDR76, UCK2, NLN, FANCC, RAB6B, EXO1, PUS1, TMEM107, FEN1, NCAPH2,
PER2, CDC6, CKS1B, PCDH20, SOS1, KIF16B, CENPV, MELK, ITGB6, GOLGA7B, PAX9, HDAC2, ITPK1, CENPO, KCNMB4, NRGN, QPCT, DUT, TACC3, LINGO1, TOMM40, CKAP2, RAD54L, MGLL, ECM1,
IFNAR2, C12orf75, PSRC1, TNNC1, ZNF728, TTK, CDT1, TUBG2, TPRG1, CCDC34, RFC3, UBE2T, ABHD3, CT55, GPSM2, RAD21L1, TSPAN15, ZNF98, UBQLN4, MCM3, TRPA1, N4BP2L1, STAMBPL1, SPRY4, KBTBD2,
SFMBT1, SH3BP1, DCK, SLC39A2, UBALD2, GULP1, SAP30, PFAS, RSRC1, SCLY, PFN2, CDC20, RABGGTB, UGT2B11, ESRP1, YEATS4, NXPE3, MYO19, ZNRF2, BUB3, STIL, SKA3, RTTN, FOXI3, PPP2R1B,
KNSTRN, OSGIN2, DUSP5, OLFM1, FOXC1, LHX9, DHX35, PPP1R1B, TUBB4B, CENPL, RDM1, PCNA, DCLRE1B, RUNX2, PLSCR1, TYMS, FRMD6, AUNIP, CCR7, FGD5, PTPN9, SHCBP1, CHEK1, HMGXB4, LONP2,
MAGEA8, SLC2A9, TRERF1, ROBO2, PAGE1, PARPBP, TRIM55, GINS3, TGM2, DSN1, DACH1, EZR, MUCL1, RNF19B, NRIP1, NAB2

Down-regulated or lower (1241):
SYPL1, GSTM2, INHBB, KLF6, RBMS2, SMIM29, CNOT12, ADHFE1, C1orf167, KLHL38, ARHGEF12, OSBPL2, RFX5, PER1, LRMDA, PCDHA11, ACHE, ITPR1, CD300LD, JAG1, SEC16A, C1QL2, SYT16, APOL2, TSNARE1,
ORAI2, KIAA0319L, USP4, TCEAL4, KCNN4, HGSNAT, ID2, OGDHL, PARP3, DCAF4, ALOXE3, ZNF517, ATP9A, SEMA4A, C1orf21, RHOBTB2, PCSK6, SULF2, GLDC, ARHGAP42, CCDC174, NACC2, CAPN13, NMNAT1, PACSIN2,
GALM, P4HA2, SH3RF3, PGBD2, CYP51A1, ANKRD29, PPP1R3B, FBP1, ZNF629, DHCR24, FRAT2, NIPAL3, ABHD4, MEST, TEX13C, TMEM151B, ZBTB4, LGI1, ATP8B3, NADSYN1, BEX4, FAM149B1, NWD2, FGFBP1, PCDHB8,
CD55, CCL28, KCNMA1, RNF217, TMEM59L, PCDHA4, NTN1, RAB40B, PITRM1, NOP9, KRT80, FSTL1, ZNF394, TENT5B, FSTL5, RHBDF1, PARVA, DHX58, C5orf47, FOXP2, BCAS1, ACSF3, TECPR1, OR51M1, STC2,
MAN2B2, ACACA, PPP1R9A, TNFSF9, PCYOX1L, RASA3, RNF31, LYPD6B, COL4A5, USP25, SUN1, CERK, ABCF3, SLU7, PERCC1, KIF13A, GRHL3, CCDC154, SLC38A1, SKIC2, ORMDL3, CAMKK1, CR2, FSTL3, VPS53,
PPL, CFHR1, GYG2, PGCKA1, BACE1, SLC22A23, WWC3, CXCL14, CES2, ANKRD33B, SLC24A3, ADAMTS7, CCDC146, CCL22, ATP1B1, USP53, BCAR3, TOP1MT, ANKRD42, ATP8A1, RAET1L, RTL5, GABARAPL1, LGALS12, ETNPPL,
GALNT12, C13orf46, ADARB1, MTUS1, SYT8, AASS, CRYM, ELOVL5, SLFN5, ZNF385B, PDS5B, CCNI2, TTC39C, SEMA3C, CPA4, SYNPO, ARPIN-AP3S2, MORC1, INSIG2, KCNK5, IFNLR1, STEAP3, ERBB3, ZKSCAN1, TLN1,
PCDHB7, SEMA7A, SMTNL2, MCEE, S100A14, XKR7, CITED2, RIN3, MS4A14, OSBPL9, AGXT2, OGFRL1, WDR11, GSTM3, KCNB1, NDST2, CRISP3, AK1, RBM20, BCL11B, GPRASP2, SLC5A12, AP4M1, FOSL2, KLK11,
DSPP, SCIN, CCDC149, ABCD4, NCKAP5L, GPR156, SHC2, FMNL3, WNT11, TLE1, ZYX, LMO4, MAML2, CD82, SWT1, KRT72, SH2D4A, APPL2, PRG2, NKX3-1, STC1, GDPD3, CADM1, HOOK2, KLF7,
C2orf72, HIVEP1, AMMECR1L, PREX1, CETP, PXDN, SERPINA1, PTCD1, CRIM1, PRKAB2, ERGIC1, PXYLP1, TNNI3, GNG11, UCP3, HS6ST3, GTF2IRD2B, ANXA3, DAPP1, FGFR4, HIF1A, RASGRF1, MEGF6, RAB19, PPARGC1A,
COL4A6, MCCC1, ZBTB16, FYB2, PRKG1, SYDE2, SIGLEC6, FOXR2, IGSF3, CHRM2, ANKRD7, GNPTG, AMOTL2, GATAD1, SNAPC1, ZC3H7B, SLC66A3, MB21D2, ZNF185, SLC27A6, SPNS3, CSF2RA, MACC1, GASK1B, KCNK15,
SECTM1, ZNF175, KRT7, WNT9A, ZNF630, ZNF277, EFNA5, ARHGAP9, CC2D2A, KRTAP5-11, NXF2B, TCF7L2, DLX3, BCKDHB, CABCOCO1, LAMB3, GPR39, PSCA, AMOT, RAET1E, ZNF512, ARL15, ZNF3, ARHGEF11, PRICKLE1,
ALAD, KMT2E, PSD3, PLAC8, ASB9, MAN2C1, NPC1L1, CALD1, ANK3, ABR, CALN1, FLRT3, BIRC7, DNAJC12, PLCE1, SAMD4A, ZNF260, PITPNM2, FNBP1, ZSCAN26, APOBR, PGBD4, PMPCB, IFITM2, CA9,
GCC1, STAT5A, KLRG2, SIRT7, CALCR, TACC1, PXDC1, ZCWPW1, SULF1, KLF8, CCDC158, ALDH1A3, TNFRSF10B, SNX33, RBM48, EFNA1, DTD1, EBF4, SLC12A7, PNPLA8, USP43, AZGP1, PLA1A, NAT9, HCAR1,
NFE2L1, SPDYE2B, ASPDH, JDP2, GPRIN1, MPP3, PCDHB16, THEM4, PCBP4, TMEM106A, PBLD, EXOC7, SLC2A11, RAB20, NIBAN1, SASH1, KLHL24, NFE2L3, FAM163A, ANXA2, COL6A1, SLC16A9, CCDC83, ZSCAN25, NAGK,
IRAK3, DAB2IP, CACNA2D2, ATRN, CNN1, NEK6, SLC3A2, RAB32, PTGER4, ADCY10, SDC3, FLNC, UGT3A2, SYTL4, LDB2, THEMIS2, TMEM150A, TCAF1, ELF3, ERV3-1, CCDC24, WBP4, SH2D3A, ARHGAP15, SYT15B,
ESR1, GUCA2A, VCAN, ADM2, NOSTRIN, CORIN, DKK1, SYNPO2L, HEG1, LRCH4, WNT7B, UBP1, SYDE1, FERMT2, GNG13, CLEC12A, LNX2, DUSP28, SERPINI1, CUL7, MYO5B, BAIAP3, LRRC3C, MXI1, ZNF133,
IFT25, PHACTR1, APOL1, TCF7L1, GDF10, PEDS1, IFT140, OPN3, SLC1A1, SEMA3D, CCN5, GLG1, PPP3CA, PTGER3, SOAT1, EFHD1, UPK1A, ZNF532, PCSK2, ERBB2, SPNS2, AMPD3, IFRD1, PLXNB1, C6orf132,
EPAS1, ADGRL2, SRPK2, SFTPA2, STEAP2, TRAPPC14, ZNF595, THRB, CACNA2D4, RXRG, NF1, ZBTB1, RNF150, NFYB, VAV1, PPP2R5B, DRC9, PCDH7, MTERF1, EFEMP1, ZBTB25, FGFR2, SERPINF1, GPC6, CHST3,
TCF25, SAMD9L, GHR, SGSM1, CYBRD1, TMEM45B, KLK12, TRIM38, PTPRQ, ZSWIM8, PMEPA1, ZNF18, TRIM29, RNF17, SEPTIN8, ZSCAN9, TM4SF1, ESRP2, ANKIB1, ZSCAN30, ACKR2, SDC1, ANO6, EYA2, NUPR1,
ARHGEF17, GPD1, SPG11, ARHGAP32, MAPT, SCARB1, PKP4, FOXP1, ENC1, ABCC1, SIRPA, ELMO2, EGFR, ZNF226, PRKCSH, ANKRD13A, ITSN1, ZNFX1, TMEM139, UGT1A10, GALT, DCDC2, FTSJ3, TRIM3, MZB1,
TXNIP, VPS8, FILIP1L, NMT2, CLSTN1, SLC1A3, CLSTN3, FSCN1, SLC23A1, TNFRSF14, DENND3, LRRC14B, APOD, F3, GPM6A, BTBD9, CFAP263, P3H2, LYPD3, ANXA6, TRPM8, MPP2, NR1D2, CREB3L4, TTC9,
IL1R1, TBC1D16, TIAM2, UAP1L1, PNMA8A, WDR6, SMOX, AKT1, MORC3, CNPY4, LDLRAD4, TTC17, ADM, S100A10, RHBDL3, FARP1, LARGE1, FRAS1, CRAMP1, LEF1, KCNH1, BSDC1, RNF39, TPPP, GLRX,
SLCO2A1, ATP5MF-PTCD1, FAM184B, ABLIM2, DQX1, ADGRE2, KCNC1, MYL9, ANKZF1, GPRC5A, TGFBR3, SLC12A4, IGFL1, GSR, MATN2, REEP5, STAT3, KIAA1549, SPTBN5, SIAH2, CA5B, FBXL18, RIMS4, NFIX, ADAM22,
STON1, DIDO1, CFHR3, OSBPL5, EPC1, PKN2, DOCK6, SNTB1, NRG4, FAM78B, STK33, ENTPD3, HFE, FLNB, AGPAT4, RPTN, F2R, MOGS, GPR84, CLMN, PTPN14, SLC12A9, ARSD, FANCD2OS, BECN1,
ID4, MAPKAPK2, F2RL1, COMMD2, HSD17B1, ABCA3, AOPEP, SPTLC3, IGSF23, C1D, HINFP, GPNMB, FZD2, NOTCH2, CNTN3, RND3, VMAC, PLCB4, TGFBI, BDKRB2, VLDLR, RTL10, WWC2, PROM1, SPTB,
SERPINA6, PWWP3B, CSTF2T, RPL22L1, TMEM52B, SOCS2, CD44, AXDND1, SLAMF9, SEPTIN4, MAPK4, BMP7, GRPR, DOK7, H3C7, COBL, EXT1, WDR26, POTEB3, ANTXR1, PLEKHG4B, ARMCX1, FZD5, LIMA1, NUTM2D,
CCNJL, LTBP1, RUNDC1, DNAH8, L3MBTL3, SNX7, DYNC1I1, SPRR3, HPGD, CUX1, NKX1-2, ARRDC1, MAP2K6, SEMA3E, ZNF596, TMPRSS3, SH3BP4, PSORS1C2, CLDN16, IL17RE, C3orf70, PSPN, LRSAM1, SEMA6A, PCP4L1,
HUNK, DUS4L, THBS1, TESK2, AP2B1, GRB10, COG8, ARHGEF38, SCUBE2, SMURF1, MEPCE, MYD88, TYW2, TMEM132B, WWTR1, FLII, NOTCH2NLB, NTN4, SUSD5, CD24, VEPH1, KDM4A, TRIM4, FAT1, DNAH3,
PRR3, LPCAT1, DCP2, SMCO1, NRK, SALL2, MISP, GNMT, KRT4, ABCC6, MCAM, NBEA, ARSJ, NR2F2, OBSL1, ZNF454, SGMS1, PIGZ, CALCOCO1, ZC3H12C, PTAFR, GRIK4, SLC9A2, USP54, VGLL1,
ZNF469, WTIP, CD47, CDH10, GBP2, ALOX5, SLC17A5, LDHD, PTK2B, LRRN2, XPNPEP1, P2RX7, ACLY, TDRD5, RBFOX2, ACSL6, SELENBP1, CDKN2B, PLEKHM1, PDE3A, DAPK3, SLC38A2, PITPNA, ISY1-RAB43, NR4A2,
FAT2, DIPK1B, MTERF2, CXCL16, RING1, PSD4, ADRA1B, YEATS2, PNPLA7, ZNF426, CARD6, FLT4, TIGD2, SLC6A3, SPRY1, SOWAHB, ADTRP, CDH15, DCUN1D2, CSKMT, KRT16, SLPI, CYP1A2, ARL4D, GPM6B,
SGSH, FCMR, METAP2, SEM1, CELF6, DHX8, TNFRSF11A, COL6A2, SPMIP5, MAX, MPPED2, NPTXR, FJX1, JUN, DENND5A, STOM, KLHL3, SPDYE6, ZNF391, CDC42EP3, HTRA1, TLCD5, CCN2, COL6A5, SHANK2,
CCNG2, TXNRD1, TNFAIP3, NAMPT, PGRMC2, MXD4, SPOCD1, OLR1, C1orf115, STAT6, MINAR1, ERVMER34-1, APOL6, ZKSCAN2, ADGRB1, GFRA1, SLC19A3, ZNF552, UST, EXOC1, PXK, C14orf132, CPA2, ANKRD2, C9orf152,
MYRIP, FAM20C, ZBED8L, HSPG2, ARHGAP18, ALPP, ALDH6A1, RND1, TCHHL1, IRX2, PINK1, VTCN1, DMAP1, SCARF2, RALGDS, KIAA0513, MIA, VPS39, MORN1, PEX11A, HECTD3, CCDC78, MAN1C1, SERPINB8, MUC20,
PDZRN3, ACAA1, SLC43A2, SLC9A4, KRT17, PHEX, CCSER1, H6PD, CYP26B1, TNF, CRYAB, GORASP1, PARD3B, ITM2C, TAX1BP1, GSTM5, XDH, NALF1, KRTAP3-1, MEGF8, FBLIM1, TPM4, RGS6, LDLRAD3, MYO1B,
TGFB2, HMOX1, VEGFD, XYLT1, TPM1, ACTG2, ZDHHC7, PTPRK, NMI, COG5, DOCK11, MAB21L4, RASGRP1, NEDD9, FCN2, SPINK8, ENTPD4, ZBTB38, HID1, BET1, ALDH2, GSPT2, PSG8, CLYBL, MPG,
SPAG17, FAM117A, PTPN21, HLA-DQA2, PDE9A, MACO1, C2CD2L, TUFT1, PCDHGC3, SMARCA1, NEDD4L, MAF, ZNF233, CTIF, SORBS2, PDPR, KCNF1, SPIRE2, PSG11, KRT15, PRKRIP1, POTEC, MARF1, PON2, PTK7,
GREM2, VPS9D1, NANOS3, NCF2, SLC5A1, GPR155, HMBOX1, OPHN1, AFAP1, GOLGA8B, TBC1D2, PHKA2, FUT8, MAPK12, CPNE2, PDGFB, ACOT9, LRRC15, CYFIP2, ARHGEF4, ADAM15, SLTM, CADM4, USF1, CSAD,
PCDHB13, ACADSB, RAB30, CCR2, PXMP4, PPP1R15A, POTEI, ZNF555, ST6GAL1, GDF11, ANKRD1, FBXO27, ZNF875, ZNF160, HPSE2, NFASC, ABHD11, NKD1, DNM1L, IL4R, DMTN, WNT4, ALPK1, ZNF7, BFSP1,
HEPHL1, CAPN2, SNX29, WDR97, CHST1, SNAP91, WASHC2A, FABP6, LAMB1, AREG, CD300C, TEP1, ZNF385A, NPNT, NFIL3, LHFPL6, FAM228B, FGL1, GPRIN2, LUZP1, KIF5C, POTEM, SRGAP2, TNFAIP1, CRISP1,
FRAT1, STARD13, GNGT1, BTN2A2, TOM1L2, REEP1, ATF3, ZSCAN32, SHROOM3, TENM2, RIGI, GBP1, TMC7, EPS8L3, DDX60L, NRCAM, PLD2, LMOD1, DOCK4, EEF1AKMT3, CLDN12, RPS6KA2, RCAN1, TSC2, COL5A1,
IGFBP5, PDE6A, PRKCZ, TCIM, AJUBA, PFKM, CES3, AKR1B15, SPEF2, WLS, SUGCT, AQP3, KIFC3, MS4A7, CELF5, RINT1, ADAMTSL4, UNC13B, DLX4, SYBU, ZNF329, NUDT11, ACADVL, DNM1, AHR,
ARHGEF37, ZNF471, SEC14L5, SLC7A5, RAI2, PYROXD2, AP5M1, ADGRA2, C1RL, SLC35A1, SYCP2L, STK25, SACK1G, EPHA4, SMYD2, STK17A, CHURC1, STAT2, TNS3, RHCG, NFIB, RNF215, ZSCAN21, VPS16, PPP1R21,
AMOTL1, VSIR, PDAP1, PHF20, LIPF, RANBP3L, SLC4A10, GLRA2, ARHGAP35, SHOC2, KDM7A, FAM107B, PICK1, CAVIN1, CPAMD8, NR3C1, TAX1BP3, SEL1L3, CYB5A, SOWAHA, IGSF10, LYPD6, PLXNA1, PLCH1, CLIC5,
ABAT, ERCC5, KIF1C, ZBED3, GSTM4, FLNA, ZNF324, TP53INP2, RIT2, SWAP70, PUS10, PALLD, BCL9, DSE, FMN2, BLNK, ARHGEF3, TTC39B, LRRK1, NDRG1, SH3RF2, POU2F3, FMO5, ARHGAP40, CHRM1,
PLAU, IL32, GARRE1, AOX1, NXPH4, LZTS3, ACSF2, ADGRL3, KRT13, ARC, PVR, GALNT10, TSPOAP1, KCNH7, EHF, PDCD4, TRIB1, MARCHF4, SLC38A7, CHST11, CHD1L, IGFBP3, MKX, TBC1D3G, IQCN,
ADIPOQ, NKAIN1, AHNAK2, BAMBI, SLC43A3, XAGE2, SLC41A1, SLITRK5, CACNG4, ZNF425, LRIG1, ACSL1, PLCL1, TRAM2, MYCBP2, GATA6, PSG9, ARID5B, UBR2, SHROOM1, ATXN7L1, PLEKHA6, RUSC2, NHSL2, C5orf63,
PRRG1, RASL11B, MEGF9, SLC26A2, CLDN1, EIF2B4, VXN, FAM78A, ZKSCAN5, PODXL, SERHL2, EVA1C, TSPYL4, C12orf76, SLC6A9, PDGFC, SATB1, SCYL3, NCKAP1L, OPTN, DIPK2B, RAB6C, MED13L, TENM3, EDN1,
CLTCL1, ETS2, DUSP12, VPS50, RARB, WWC1, OPLAH, MUC3B, LASP1, MAN1A1, TNFRSF12A, WASHC2C, KLF4, TECPR2, IYD, SNX1
